Prestwick-685-7382
Homo sapiens, Harmonizome dataset CMAP Signatures of Differentially Expressed Genes for Small Molecules

Set type: small molecule perturbation
Association: gene-small molecule associations by differential expression of gene following small molecule perturbation
Measurement: gene expression by microarray

Increased expression (99):
FRMD4B, SND1-IT1, TAGLN3, PTPRH, CDC42BPA, ATP9A, GABBR2, CASP1, PDE8B, LOC100286895, TRPC1, INSIG1, DPYS, DMBT1, UBQLN4, DDX60, SPTAN1, TNFSF15, ETV1, PDE4DIP, KIF1C, KLHL4, AMT, ZXDB, MFAP3L,
RPLP2, RPL37A, SPI1, GAS7, DCTN1, ZNF76, CCDC198, CADM3, LRRC23, CHRM3, NFKBIL1, JPT2, PDCD6, GLRX3, GNG7, SNPH, CASP8, MED31, TBL1Y, APBB2, SPSB3, ELOVL5, LDAH, MYCL, RPL23AP32,
RUSC2, CACNB3, ICA1, CEP162, DDR1-DT, SETDB1, CEACAM3, SMPD1, LRRFIP1, DUSP1, EPHB2, LOXL2, AMDHD2, FKBP8, RBMS2, SGCD, FUZ, LYL1, GATA2, ABCB6, PHLDB1, MX1, ANKRD6, LDLR, CIRSR,
CES2, COL8A1, TAOK2, SIRAL2, CD6, RUNX3, GRK5, MFSD11, PRKAA2, MCM3AP, R3HCC1L, TMEM63A, ZNF442, RARG, PLK4, SLC10A1, RPL7, NUP214, PIK3CB, N4BP1, PEX6, ZNF277, SP100, WDR25

Decreased expression (100):
TNFSF13, NABP2, EVPL, ADPRM, PIM2, UGT8, MED22, ZNF408, FADS2, PGAP6, METTL1, CLEC16A, PEX26, GLDC, AUH, MORC3, RBM38, ACAD8, ITGB2, CDK3, STK16, BEX1, MOB3B, ZNF282, SIGLEC15,
C3orf52, ZBTB39, TEDC2, MOXD1, CPAP, INF2, EPHB6, CDH7, KIRREL1, SYNPO, MYL5, PLEKHM2, RPP25, ZC3H3, ANOS1, CCNT1, MST1R, MINDY3, F8, POLD1, MTMR11, MNX1, ADGRF1, ANKEF1, PAK3,
GAMT, BDNF, NMNAT2, LINS1, FCHSD2, ELOVL4, ALS2CL, GPATCH3, FHOD1, SLC2A8, POLDIP2, SLC22A4, TMEM132A, ACKR3, TIMM22, CYP27B1, NUDT3, GATAD2A, APH1B, SUZ12P1, METTL2B, SERINC5, SETD1B, CBX7, ZNF189,
RAD54L2, AMOTL2, TMEM62, ABTB2, ZSCAN31, SCARA3, TRAPPC11, FOXC1, SUPT5H, ZKSCAN4, PLA2G15, SH3GLB2, BAG4, PHKB, SIDT1, CPEB1, ECM1, STAC, RASSF1, GAB2, EN2, SETBP1, ASB13, KCTD7, SLC9A1
